Set: MAP4K4
Organism: Homo sapiens
Source: Harmonizome dataset LINCS L1000 CMAP CRISPR Knockout Consensus Signatures
Set type: gene perturbation
Association: gene-gene associations by differential expression of gene A following perturbation of gene B
Measurement: gene expression by L1000 assay
mitogen-activated protein kinase kinase kinase kinase 4. The protein encoded by this gene is a member of the serine/threonine protein kinase family. This kinase has been shown to specifically activate MAPK8/JNK. The activation of MAPK8 by this kinase is found to be inhibited by the dominant-negative mutants of MAP3K7/TAK1, MAP2K4/MKK4, and MAP2K7/MKK7, which suggests that this kinase may function through the MAP3K7-MAP2K4-MAP2K7 kinase cascade, and mediate the TNF-alpha signaling pathway. Alternatively spliced transcript variants encoding different isoforms have been identified. [provided by RefSeq, Jul 2008] (NCBI Entrez Gene Database, 9448)
Link: https://ncbi.nlm.nih.gov/gene/9448

Increased expression (249):
MAP7, S100A8, HSPA1A, SLC38A1, TENT5A, CXADR, TUBB6, CA2, CRYAB, FAM30A, S100A9, GCH1, NEBL, MAGEA3, SLC12A2, HOPX, CEMIP, ANGPT1, DSG3, SLC25A46, ADM, FABP5, GOLGA8A, SPRR1B, PERP,
PMAIP1, CEACAM6, SLC31A2, GADD45A, CD55, SLC2A5, SPRR2B, SGK1, CXCL8, ZNF91, BAMBI, CREM, ME1, CST1, MARCHF3, DST, MPO, SERPINB2, HSPB8, RELB, RRAGD, MYO6, CCNB1IP1, STOM, SPRR3,
RHOBTB3, GJA1, THBS1, BTG3, GUSBP3, SLC39A8, SMPDL3A, RHCG, CCNA2, CYB5R4, SPRR1A, PLCB4, NPIPB3, ISG20, CITED2, ATF3, ZNF430, SLC35A3, DSP, KLF6, CHMP5, LXN, TUFT1, ARL6IP5, MAL,
BEX1, RUBCNL, KRT20, CEACAM5, BCL2A1, RCAN1, FAR2, FBN2, TPD52L1, ANXA1, ANXA2P2, BAG3, KRT14, WSB2, COCH, RNFT1, AREG, KRT6B, TAP1, DUSP14, PLS3, MID1, DSC2, BASP1, DRAM1,
MIR22HG, ELANE, TCIM, CXCL11, ADAMDEC1, CAST, ADAMTS1, ATP6V1D, AKT3, YRDC, PROM1, DNAJA1, TIMM22, LPIN1, MEN1, KLF9, DUSP10, SERPINE1, RC3H2, TMEM47, POPDC3, GTF2H3, KLF4, ACTA2, TSC22D2,
ARMCX1, BAG2, HTATIP2, ACTG2, KRT6A, RPS6KB1, LYRM2, TFF3, HSPA2, TFRC, PLPPR4, MITF, SNX11, MACIR, UCHL1, CDKN1A, SERPINB7, RGS17, BTF3P11, CHGB, MPDZ, BEX3, ZNF43, FILIP1L, ZNF85,
HBD, DNAJB9, INHBA, CHORDC1, POLR1D, ATP8B4, PTPRO, PSMA3, GRAMD2B, RSL24D1, HSPH1, CKS2, KANK1, KRT16, CSRP2, MAPK6, ERMP1, WASHC3, PHACTR2, NEU1, CEACAM1, PPP1R15A, MYC, ERP44, NFKBIA,
CCND2, EGR1, UPK1B, JUNB, ZBTB38, CST4, KRT81, EOGT, ICA1, HTRA1, PCLAF, CXCL3, AP1S2, TFF1, BTG1, PCDH9, SPINK2, SLC19A2, NDUFB5, PRTN3, DNAJC6, NRIP1, GDE1, TYRP1, ANTXR1,
ELL2, AMACR, EIF3J, AOPEP, TIPARP, NEDD4, PCP4, TDG, CDH17, CD2AP, ASCL1, FLT3, LAMP5, PFKP, MICA, ENTPD3, RTCA, COL11A1, FOXD1, ID3, HSPA4L, CLCA4, YAF2, ESRP1, TXNDC9,
TPD52, SPRY2, SYT1, PDHX, TSLIG3A, ME2, SNTB1, WASF1, IFRD1, RIDA, SNHG32, GOLT1B, LSM3, BCAT1, ZFAND1, HEY1, BICD2, CRK, PLA2G4C, VSIG4, RGS1, MMP8, WIPI1, NOX1

Decreased expression (249):
MAP4K4, CFI, ALB, A2M, AKR1C3, AKR1B10, CHST15, AKR1C2, AKR1C1, C3, FGG, BST2, MSLN, FRZB, SIRT3, H1-0, ANO1, COL14A1, ORM1, ANPEP, CYP1B1, EPHX1, SSBP2, NELL1, MARCKSL1,
RXRA, TRIB2, ZFP36L1, PLAAT4, MDK, SPINK1, NPTX2, RNASE1, STEAP3, AFP, TMT1A, CES1, TPSAB1, PDIA3, CTSH, ZHX2, APOB, FTO, PRDX2, CFH, SCGB1D2, ISYNA1, PACSIN2, VTCN1, FBLN1,
HLA-DQA1, IL1R1, JCHAIN, PLPP3, ADGRG2, ST6GAL1, CD93, NID1, CP, CASP10, NLRP2, CD74, AHSG, ZNF423, RCBTB2, TMPRSS4, ITIH2, CSGALNACT1, C1R, SCGB2A1, SYBU, RAB20, GSTT1, ALDH2, ID1,
FGA, CKAP4, CYRIA, FIS1, TBL1X, NMU, LPAR6, AZGP1, SPRED2, LRIG1, AZF1, COL1A2, SEPTIN2, AMBP, NQO1, LMNB1, SLPI, BIN1, ZCCHC24, PDZD2, IFI30, OGN, GAS2, IGFBP6, MGP,
CYP4B1, NR2F1, GSTA1, CHI3L1, MET, ARID4A, NES, MMP2, PTP4A2, EXT1, MPZL2, KYNU, ITPR3, TADA2A, DPYD, APOH, CCL20, TMX4, TSPAN7, SERPINA1, GATAD2A, SERPINB9, AGR2, KLF5, SERPINE2,
KIF20A, UBE2E3, ABCC3, IGF1, GRAMD1C, FUS, PRKCB, HADHA, DPYSL2, ASGR2, TFPI, PNMA1, PDE4A, TBC1D9, SULT1A1, IL17RB, AKR7A2, NOTCH3, FOLR1, ALDH1A2, ARAP3, HNRNPA3, SLF2, PJA1, NMT2,
COG2, REEP1, RAD23B, THY1, GIMAP4, RESF1, FCGRT, APOA2, APOA1, ASGR1, TBCD, KDM1A, IFITM2, CPB1, GANAB, SLC16A5, LAMP1, NUCKS1, IFI16, RERE, MCM5, TMSB15A, IFITM1, IQSEC1, CDC20,
HNRNPA0, PER2, ZNF217, PDZK1IP1, CDC42EP4, MMP7, UGDH, MYBL1, MB, PID1, DDX42, HNRNPD, SEMA4C, SNRNP200, GALNT12, CDCA4, BCAT2, SUB1, MPRIP, HAL, DHRS3, FZD10, KDM3B, COL3A1, PLXND1,
PALMD, CPNE1, ASPN, SDC1, ABCB6, TCFL5, H1-10, EIF2AK2, IFITM3, PPP1R3C, GPX4, G0S2, C1S, OLFM1, GPRC5C, AKT1, GPX1, GRB14, SERINC5, NDRG3, WNT5A, POLE2, PAPSS1, GBA1LP, ISLR,
APOC3, GTF2H4, ENAH, CXCR4, SERPINA5, TMEM131L, RTN1, SEPTIN10, IGFBP1, RBM47, RARRES2, SPON1, FUCA1, TMC5, SEPTIN9, TAX1BP3, HMGB2, ALDH1A3, NUSAP1, JAG2, DCXR, NELL2, CHST1, TAF15
